Organism: Mus musculus
Source: Enrichr library HDSigDB Mouse 2021
Set type: gene signatures collected for Huntington's disease research
Resource: https://www.hdinhd.org/

Genes (416):
Pnma1, Tmem64, Zdhhc2, Ccnd1, Clcn2, Tal1, Emsy, Serinc2, Cadps2, Lrrtm2, Ndst4, Dcaf7, Npr3, Rab11fip3, Tox3, Sez6, Cpne8, Tmem263, Stk38, Kcnt1, Bend5, Cdkl3, Vstm2b, Ntm, Pamr1,
Garnl3, Epop, Klhl14, Mal2, Ptprf, Pcdh17, Lin54, Adcy6, Cds1, Arf3, Fabp3, Ltbp3, Pole4, Upk1b, Adcy8, Ank1, Gulp1, Nr4a1, Ngef, Dusp26, Enah, Fam110b, Ephx2, Tmem44, Nat14,
Snph, Prokr2, Chst8, Sdr39u1, Prlr, Gmpr, Mlip, Slc16a1, Lck, Matn2, Herc4, Laptm5, Sbf2, Fndc4, Arhgef28, Atoh1, Kctd15, Rsrc1, Efna5, Nim1k, Kit, Mgst3, Ildr2, Rasal1, Chd3,
Gaa, Tnfaip8, Ndrg1, Fuca1, Gabrb2, Alas2, Rps23, Spred1, Abhd17c, Vstm5, Mpped1, Antxrl, Mast2, Homer2, Vegfd, Ptprd, C1qtnf2, Cadm1, Adgrl3, Kpna6, Selplg, Vip, Slc16a14, Cracdl, Ikbip,
Arhgap6, Rictor, Lrrc59, Wdr17, Art3, Plcz1, Synpo2, Plxdc1, Wiz, Lefty1, Map4, Ntng1, Cdc6, Bcl11b, Mims2, Acp5, Zranb3, Wls, Tmem158, Cox6a2, Colgalt2, Rif1, Sulf1, Syt17, Fbrsl1,
Spon1, Kcns3, Aloxe3, Rragd, Nphp1, Ptk2, Kcnj9, Etv1, Ociad2, Slc35f1, Lin7a, Wfs1, Smarcal1, Hcrtr2, Klhl10, Syce2, Jcad, Smad3, Dtx1, Hs3st2, Fezf2, Cotl1, Septin9, Chsy3, Bag3,
Rgs14, Arg2, Rbms1, Dll1, Strn3, Foxa1, Nek4, Trpc4, Plpp6, Pde1a, Cdh22, Dpp10, Slc1a1, Fibcd1, Abhd14a, Sall2, Slc4a8, Bco2, Vxn, Rufy1, Dhx35, Klhl13, Spg7, Fam171b, Gfpt2,
Slitrk6, Pdgfc, Cryl1, Polr2m, Btg3, Nlgn3, Ldhb, Grk3, Grp, Csgalnact1, Cdc25b, Sst, Rspo3, Hs3st1, Pou3f1, Plekha6, Awat2, Necab2, Rasl11b, Bhlhe40, Rhbdl3, Tenm3, Hrk, Aldh2, Cdc14b,
Zfpm1, Impact, Sik3, Por, Tmtc1, Asic2, Caln1, Sorcs3, Xkr6, Hmgb3, Wwc1, C1ql3, Trim8, Zfp2, Myo1e, Gba2, Dclk1, Pbx3, Rprm, Parm1, Gnaz, Eml1, Rmi1, Mxd1, Dnah9,
Dock11, Spink8, Chrna5, Arhgap12, Hcn1, Cnih3, Adra2a, Cyria, Asap2, Rbp4, Cass4, Snx27, Hunk, Selenon, Fam161b, Cldn23, Sh2d5, Thumpd2, Ctnnd2, Crim1, Gpsm1, Foxp1, Cd34, St8sia4, Zdhhc1,
Rab38, Fam168a, Krt1, Rpa1, Lypd1, Itpka, Cyp11a1, Ptprg, Nr2c2, Cacna1g, Txn2, Man1c1, Reln, Inafm2, Mtcl1, Sowaha, Sgcz, Opn3, Ccdc88c, Triqk, Primpol, Dbp, Ext1, Cdin1, Diaph2,
Lgr5, Pou6f1, B9d2, Arhgef3, Pbx4, Dapk1, Pmepa1, Resp18, Pcp4l1, Cdc42ep3, Slc5a5, Ccdc120, Drap1, Rsph9, Igfbp6, Dcaf17, Dusp8, Pgam2, Pde9a, Kctd8, Kl, Adcy1, Tmem200a, Ly6g6e, Rps29,
Gap43, Hrh3, Slc38a3, Clba1, Cyp2s1, Srf, Ctdsp1, Myom3, Lcorl, Rps8, Prelp, Emc2, Sbk1, Ppp1r1b, Doc2b, Pex14, Clec11a, Trhr, Itpr1, Ccn3, Pde2a, Fat1, Sel1l3, Penk, Slc24a3,
Pcbp4, Fam81a, Ptpn23, Neurog2, Baiap3, Wdsub1, Tspan13, Slc8a1, Gabra3, Mafk, Trpc3, Myh7, Large1, Plcl2, Calb1, Glt8d2, Nadk, Mapk4, Prdx3, Kcnd2, Nckap5, Spats2l, Tusc1, S100a10, Trim62,
Cfap45, Acap1, Trmt9b, Cyrib, Amz1, Ramp1, Dmrt2, Zcchc12, Cdh7, Ktn1, Sorl1, Bckdhb, Adgrl2, Galnt9, Lrig1, Bex6, Orai3, B3gnt8, Inhbb, Kazn, Rhoq, Rnd1, Crhr2, Trib2, Mmp14,
Rapgef5, Akt1, Ppp2r2b, Sdc2, Tctn2, Plk2, Plscr4, Kcnip3, Rhou, Tgfb1i1, Egfl6, Zmat4, Meis2, Ehbp1l1, Tacc1, Cep83, Tpst2, Cbfa2t3, Ankrd33b, Crip2, Mylip, Bcr, Kcnn2, Ski, Man2b1,
Rxrg, Efhd2, Pip5k1b, Gabra1, Meig1, Ldb2, Calhm2, Slc16a6, Galntl6, Usp21, Dcn, Sh3bp4, Cdk18, Grhl1, Cyp4b1, Ift122

Set: CA1 Overexpressed Genes Compared To CA3 Newrzella PMID17937787
Study: PMID:17937787
